# P2RX4

Organism: Homo sapiens
Source: Harmonizome dataset CM4AI KOLF21J CRISPRi Gene Perturbation Atlas
Set type: gene perturbation
Association: gene-gene perturbation associations by differential expression of gene A following perturbation of gene B
Measurement: gene expression by RNA-seq

purinergic receptor P2X, ligand gated ion channel, 4. The product of this gene belongs to the family of purinoceptors for ATP. This receptor functions as a ligand-gated ion channel with high calcium permeability. The main pharmacological distinction between the members of the purinoceptor family is the relative sensitivity to the antagonists suramin and PPADS. The product of this gene has the lowest sensitivity for these antagonists. Multiple alternatively spliced transcript variants, some protein-coding and some not protein-coding, have been found for this gene. [provided by RefSeq, Feb 2012] (NCBI Entrez Gene Database, 5025)

Increased expression (291):
OVOL3, TMPRSS11A, KCNE2, SLC28A2, SCNN1D, FPR2, KCNH3, COL9A2, UNC45B, ZAR1L, GTSF1, LRG1, SMCO2, LILRB3, HRH4, DIO1, BTN1A1, SERTM1, CTXND1, RASGRF1, PTX3, ALDH1A1, TRHR, ASCL2, IRAG2,
TM4SF5, PAX5, LIPH, LYVE1, MANSC4, COLEC10, PAX3, PAX8, OR2B2, UNC13C, RRAD, PON1, SLC25A41, LMO1, OR2A42, RSPH6A, MUC5B, ALOX15, C6orf58, NFAM1, BRICD5, TBATA, B3GNT3, BFSP2, PRDM16,
MYO1A, UBE2NL, RSPH1, CHRNB3, ITIH6, LEP, ADAT3, FABP12, EHBP1L1, ASPA, TNFSF13, PBOV1, SLC23A3, ALPK2, SLC39A5, BRINP2, SUSD2, BAAT, NOTUM, ZNF324B, GPR26, VWA5B1, CIMAP1B, APOBEC3H, LMNTD1,
BDKRB2, SRPK3, DOK7, CD70, TBX10, ZNF705D, FAM228A, HTR3E, C4orf50, HNF1A, ASIC4, PKD2L1, ACER1, C1orf202, RHEX, SMIM43, IHO1, TMEM270, CHCT1, CABCOCO1, TBXT, SMIM36, ANGPTL8, VSIR, ALX3,
PNLIPRP2, LRRC72, UTS2, ZNF98, SLC22A16, SRPX2, FER1L6, TMPRSS11F, LAPTM5, PDE6C, EGFLAM, LRRD1, ZCCHC2, FGF21, PARP3, USP26, ATP13A5, DMP1, CCR7, CCR1, ARHGEF38, SH3TC2, MYH15, GZMM, BHLHA9,
LRIT3, OR2AT4, CATSPER3, ERVFRD-1, CLDN2, MAP1LC3C, FAM180A, PLA2G4E, PRSS1, DPRX, ZBTB8A, SCX, ADAM8, FBP1, NIPAL4, KCNF1, CDH10, COX6A2, KIF3B, ENTPD7, ANKS4B, GRK7, MAMDC4, GSTT2B, PAG1,
TBPL2, MRPL42, PCDHGB7, PCDHGB1, SPTBN5, EBF4, IL17REL, CCL27, RHPN1, RAD21L1, CLDN34, ADGRA1, ZCCHC18, FBXO47, CSDC2, CDH22, RIBC2, LY6G6D, SLC25A31, ABLIM3, HLA-G, CASQ2, ADAM12, LMX1A, LIF,
GOLGA8N, MSMB, TCAP, SEL1L2, CTSF, KLK5, CWH43, SPATA9, LRRC15, UTS2B, CHST5, CEL, SLC17A8, PIP, TPPP2, NT5DC4, B4GALNT1, IP6K3, DMRTB1, TGM2, CACNA2D4, CLNK, PLGLB1, TGM1, MAEL,
PRAM1, LPO, C5orf46, TBC1D21, CYP2C19, CEP170, DUT, TGM6, USPL1, KCNK10, TMEM156, TMEM45B, TCN1, ANKRD2, RP1, PRAP1, PITX2, SLC30A10, ACSM4, RHOJ, IL12A, SCGB1A1, OR14K1, SPRN, SOST,
OR13A1, CD22, PSD2, GNG8, R3HDML, PTGDR, FYCO1, IGSF21, JUP, CA7, SNX25, RTKN2, FADS3, GLS, IPO5, GAS1, PPP2R1B, FGF13, CREG2, CPNE8, TMEM167B, ZNG1E, IFT57, ZNF839, AGTR1,
GRAPL, LINC02798, TADA2A, TNNT1, ZNF669, HLA-A, SLC43A3, STK26, PLS1, ZNF850, GLRA2, ANTXR2, GUCY1B1, NQO2, ABCB7, SKA1, TANK, ANGPT2, PLXDC2, MTRES1, NECTIN1, ARHGAP27, ARHGAP4, IL17RD, ZBTB35,
GABRB3, ACTR10, CCNJL, DCAF16, LSM6, PPM1H, ATP6V1H, YME1L1, TMEM97, CTDSP2, ST3GAL3, KCNK5, MREG, OCEL1, GPR183, HSD11B1L

Decreased expression (127):
- VSIG1 (V-set and immunoglobulin domain containing 1)
- ADAMTS4 (ADAM metallopeptidase with thrombospondin type 1 motif 4)
- JUNB (JunB proto-oncogene, AP-1 transcription factor subunit)
- POU3F4 (POU class 3 homeobox 4)
- CLVS1 (clavesin 1)
- CORO1A (coronin 1A)
- TRPV4 (transient receptor potential cation channel subfamily V member 4)
- PROX1 (prospero homeobox 1)
- DEF6 (DEF6 guanine nucleotide exchange factor)
- DKKL1 (dickkopf like acrosomal protein 1)
- ARHGDIG (Rho GDP dissociation inhibitor gamma)
- ZNF582 (zinc finger protein 582)
- TIMM22 (translocase of inner mitochondrial membrane 22)
- ADAMTS9 (ADAM metallopeptidase with thrombospondin type 1 motif 9)
- CFAP54 (cilia and flagella associated protein 54)
- PLA2G10 (phospholipase A2 group X)
- SLC24A4 (solute carrier family 24 member 4)
- LHX6 (LIM homeobox 6)
- CNTN2 (contactin 2)
- LCP2 (lymphocyte cytosolic protein 2)
- SPOCD1 (SPOC domain containing 1)
- BMP1 (bone morphogenetic protein 1)
- IL32 (interleukin 32)
- KCTD4 (potassium channel tetramerization domain containing 4)
- SPNS2 (SPNS lysolipid transporter 2, sphingosine-1-phosphate)
- ADAMTSL2 (ADAMTS like 2)
- SLFNL1 (schlafen like 1)
- CD200R1 (CD200 receptor 1)
- POLDIP2 (DNA polymerase delta interacting protein 2)
- ROPN1L (rhophilin associated tail protein 1 like)
- RNF227 (ring finger protein 227)
- RIN2 (Ras and Rab interactor 2)
- ACP4 (acid phosphatase 4)
- CATSPERD (catsper channel auxiliary subunit delta)
- TFPI (tissue factor pathway inhibitor)
- EFCAB8 (EF-hand calcium binding domain 8)
- LOC124904542 (uncharacterized LOC124904542)
- ERN2 (endoplasmic reticulum to nucleus signaling 2)
- KLF4 (KLF transcription factor 4)
- RNASEH2A (ribonuclease H2 subunit A)
- ADAMTS14 (ADAM metallopeptidase with thrombospondin type 1 motif 14)
- AP1G2 (adaptor related protein complex 1 subunit gamma 2)
- MRPL15 (mitochondrial ribosomal protein L15)
- GBGT1 (globoside alpha-1,3-N-acetylgalactosaminyltransferase 1 (FORS blood group))
- SLC25A21 (solute carrier family 25 member 21)
- CPNE7 (copine 7)
- DNAJB1 (DnaJ heat shock protein family (Hsp40) member B1)
- NEGR1 (neuronal growth regulator 1)
- ZNF764 (zinc finger protein 764)
- NDC80 (NDC80 kinetochore complex component)
- SMAD9 (SMAD family member 9)
- PCBP2 (poly(rC) binding protein 2)
- SLC66A1 (solute carrier family 66 member 1)
- ZYG11B (zyg-11 family member B, cell cycle regulator)
- RIPK1 (receptor interacting serine/threonine kinase 1)
- ATXN3 (ataxin 3)
- ADAMTS17 (ADAM metallopeptidase with thrombospondin type 1 motif 17)
- NEFL (neurofilament light chain)
- PRR5L (proline rich 5 like)
- AFAP1 (actin filament associated protein 1)
- NICOL1 (NELL2 interacting cell ontogeny regulator 1)
- OSTF1 (osteoclast stimulating factor 1)
- TXNDC16 (thioredoxin domain containing 16)
- RPL28 (ribosomal protein L28)
- RPL23A (ribosomal protein L23a)
- CBLL1 (Cbl proto-oncogene like 1)
- RPF2 (ribosome production factor 2 homolog)
- COA7 (cytochrome c oxidase assembly factor 7)
- RRS1 (regulator of ribosome synthesis 1)
- IFIT5 (interferon induced protein with tetratricopeptide repeats 5)
- RNF187 (ring finger protein 187)
- TRIM27 (tripartite motif containing 27)
- PGBD1 (piggyBac transposable element derived 1)
- PPM1F (protein phosphatase, Mg2+/Mn2+ dependent 1F)
- GGCT (gamma-glutamylcyclotransferase)
- NAPA (NSF attachment protein alpha)
- ZNF583 (zinc finger protein 583)
- CRIP3 (cysteine rich protein 3)
- RAD21 (RAD21 cohesin complex component)
- C20orf96 (chromosome 20 open reading frame 96)
- PPIF (peptidylprolyl isomerase F)
- PIGQ (phosphatidylinositol glycan anchor biosynthesis class Q)
- PLAA (phospholipase A2 activating protein)
- PNCK (pregnancy up-regulated nonubiquitous CaM kinase)
- CIAO2B (cytosolic iron-sulfur assembly component 2B)
- CBR1 (carbonyl reductase 1)
- GLCE (glucuronic acid epimerase)
- DHRS7B (dehydrogenase/reductase 7B)
- METAP1D (methionyl aminopeptidase type 1D, mitochondrial)
- TBC1D9 (TBC1 domain family member 9)
- CHRM2 (cholinergic receptor muscarinic 2)
- PHF20L1 (PHD finger protein 20 like 1)
- LIN7C (lin-7 cell polarity scaffold C)
- SNTG2 (syntrophin gamma 2)
- FKBP10 (FKBP prolyl isomerase 10)
- ZNF337 (zinc finger protein 337)
- MAPKAP1 (MAPK associated protein 1)
- GPATCH2 (G-patch domain containing 2)
- ABL2 (ABL proto-oncogene 2, non-receptor tyrosine kinase)
- TFDP2 (transcription factor Dp-2)
- TMEM64 (transmembrane protein 64)
- SCRN3 (secernin 3)
- GFRA1 (GDNF family receptor alpha 1)
- MVD (mevalonate diphosphate decarboxylase)
- DDB2 (damage specific DNA binding protein 2)
- NUDC (nuclear distribution C, dynein complex regulator)
- GNB2 (G protein subunit beta 2)
- MAD2L2 (mitotic arrest deficient 2 like 2)
- GLB1L3 (galactosidase beta 1 like 3)
- COG1 (component of oligomeric golgi complex 1)
- POLD2 (DNA polymerase delta 2, accessory subunit)
- SDHAF3 (succinate dehydrogenase complex assembly factor 3)
- LRRC7 (leucine rich repeat containing 7)
- ARAP2 (ArfGAP with RhoGAP domain, ankyrin repeat and PH domain 2)
- FCSK (fucose kinase)
- GPRASP1 (G protein-coupled receptor associated sorting protein 1)
- INHBA (inhibin subunit beta A)
- TRPC6 (transient receptor potential cation channel subfamily C member 6)
- XKR6 (XK related 6)
- DNAJC28 (DnaJ heat shock protein family (Hsp40) member C28)
- ACOXL (acyl-CoA oxidase like)
- SETD9 (SET domain containing 9)
- ECHDC2 (enoyl-CoA hydratase domain containing 2)
- RPL8 (ribosomal protein L8)
- GSTP1 (glutathione S-transferase pi 1)
- ZSWIM5 (zinc finger SWIM-type containing 5)
- TSPEAR (thrombospondin type laminin G domain and EAR repeats)
